GSE115542_5_v_3_digoxin_human (part 1 of 2)
Homo sapiens, Harmonizome dataset RummaGEO Drug Perturbation Signatures

icb 1078mb 18342 control s8 brain group 4 disease state medulloblastoma vs icb 2555mb 21659 digoxin bio s14 brain treat group 3 disease state medulloblastoma (RummaGEO, )

Study: GSE115542
Link: https://rummageo.com/term-search?q=GSE115542
Set type: drug perturbation
Association: gene-drug perturbation associations by differential expression of gene following drug perturbation
Measurement: gene expression by RNA-seq

Increased expression (1626):
RPL3, CRTAP, KAT6A, CHRNA5, DISC1, FARSA, C21orf91, FADS2, HSPB1, GORASP2, KLHL12, RB1, TRIM25, CCT7, NFASC, SPIDR, EFHC1, GINM1, HM13, TMEM74, PTGES3, ASMT, CTBS, CRYL1, QSOX1,
ATF6, DPY19L4, CNIH1, GRK5, CTNNA1, MDN1, STMP1, CALCOCO2, TSHZ1, TTC29, SNX22, DYNC2LI1, MXRA5, TUNAR, ELAC2, TTYH2, RHPN1, SLC17A5, CIAO2B, TLE6, PRDX3, IPO5, YIF1B, CCT8, HSP90AA1,
ADAM15, DECR1, ADSL, RPS4Y1, RCOR3, CBFA2T3, PCDHB11, PGM3, PDXK, EIF4A1, MACIR, CCDC85B, TPR, NUS1, OLFM1, RAPGEF5, MYBBP1A, SPTBN4, UTP18, TMEM14B, CDC16, URB1, SV2C, TBC1D23, WRN,
RPL7A, PRKDC, KCNJ5, BIN3, TNNI1, PWP2, RPL27A, NHSL3, CNST, CARMIL2, PPP1R16A, TMED10, PELO, RAP1GAP2, ADAMTS2, IMPG2, USO1, HYOU1, ADH1C, YIPF1, RRP12, DRAP1, XPO7, SURF4, SRMS,
AGGF1, TCP1, PLCB3, TRAM1, ELP2, EIF3D, RPS14, DOCK1, RPS29, CHRAC1, PDIA4, TALDO1, GTF2H5, EZR, CNRIP1, C8orf82, ANKS1A, TRAPPC9, NQO2, HORMAD1, ZFPM2, ATP5F1E, KARS1, BRK1, RSL24D1,
PRTG, THBS3, VPS36, ACBD3, SLITRK4, TOR1AIP2, WDR46, EBNA1BP2, EIF3H, GNL3, RPS27, DCTN6, RASGEF1B, RPS3A, CCT6A, LSM3, NIT2, RAD21, NOL4, PPP1CA, ABL2, PDIA3, LRRC59, CCT3, KCTD3,
CHMP2B, C8orf33, FKBP5, SCRIB, RIMS3, PRAMEF12, PSMC2, COQ8A, GALNT18, TFG, WDR54, OSTM1, RSU1, VRK2, TTR, TEX264, NACA, LRBA, RB1CC1, ERI1, SYK, TMEM68, RFK, PAX4, WDR31,
SLC6A5, NOL7, TMEM47, ECHDC1, IFT43, FZD7, RARA, MOGAT1, NEK2, KDELR2, SMAD9, LDHA, CEP43, INTS9, GAA, TXNDC17, AZIN1, SH3BGRL3, KATNA1, SPCS1, ANTXR1, ACADVL, ENDOD1, PSMA1, B4GALT7,
SERPINH1, JARID2, SLC52A1, CLVS1, GRIK3, PEX19, CCDC47, MMP1, CCNG1, C1QL3, ZMPSTE24, MICOS13, TMEM41B, RPS24, ELMO1, NEDD4L, WWC1, SPTSSA, PMF1-BGLAP, ADRA2C, XPNPEP1, GALNT15, PDCD6, DBI, NUCB1,
AHSA1, GPRC5B, DERL1, RABGAP1L, OC90, COL27A1, ARL14EP, SSR2, JUN, RHBDF2, EEF1AKMT4, FAM8A1, HDDC2, LRRC63, BTN3A3, ARF4, PPA1, CLN5, RPL39, ARHGAP44, CLINT1, SSUH2, PPM1D, PPP1R11, SCGB1D2,
ZNF395, PRDM13, SSR4, HTR1A, ISOC1, CA2, RPS21, TTK, SCAMP3, AKAP13, TNFRSF21, COMMD3, GEMIN4, PIEZO1, LZTFL1, LRRN1, CYP39A1, EPHB6, TM9SF2, SLC52A2, ECPAS, VDAC3, BAG4, MORF4L2, GUCA1C,
FKBP11, RIPK1, TMCC3, AKAP1, ATP6V0E1, GTPBP4, SOAT1, DNAJC15, RPL22, GUK1, PHB1, ZNF517, TLE2, RPL18A, GABRA5, PCMTD1, TMPRSS4, KIF21B, CAV3, GAR1, TMEM63B, ETV1, SFTPA2, GPR158, RNF145,
LINC02610, NELL2, L3MBTL4, FECH, HINT1, COPZ1, EFNB3, RPL28, EXOSC4, RPL35, TVP23C-CDRT4, IFI30, ISG20L2, EIF3E, GTF3A, PFDN2, GALK1, METTL13, IARS2, MAF1, WRNIP1, PACS1, HOMER1, CYB561D2, EFR3A,
TIMM17A, SLC8A1, UBQLN4, GRPEL2, OLFM3, UFL1, TIRAP, IFT172, TM2D2, COPE, TNFRSF11A, PAK1IP1, SMIM14, PCBD1, TOMM22, PDHX, POGLUT2, POPDC3, JMY, CTSB, TOP1MT, GLDN, HENMT1, NFE2L2, SNAP25,
STK38, PSMB4, PBK, CER1, CCNI, TDRP, HNRNPF, PCMT1, XKR8, HEATR6, NME1, CD164, LSAMP, HSPA8, TRMT9B, ALDH18A1, TOR1AIP1, NOMO3, LRRC27, SLC29A1, CRABP2, PRELID2, SLC43A3, NTN5, DDX3Y,
UBAP2L, TMEM258, COPS3, PIP4K2A, TBR1, GSTO1, TMED5, FCHO2, ZNHIT1, KCNJ3, THEM6, ADRA2A, ANXA5, NT5DC1, NME5, ZBTB22, PCARE, VIM, ENTPD4, CANX, EMILIN2, PM20D2, CRYZ, HAT1, RPL17-C18orf32,
TCEA1, POLG2, COX6C, SND1, TRIM39, FDFT1, ATP6V1B2, AHCY, SEMA5B, CARD16, GGH, GHITM, IFT46, SRI, HSP90AB1, DGKI, TFAP2C, EPRS1, HPCA, ZIC3, GOLGA7, RPL22L1, PLPBP, SEC63, PSMB1,
PSMD2, PITRM1, EFNA3, SELENOH, NANS, ARMC1, FBXO17, SUCO, NPW, SLC35H1, AACS, DNAJA1, IDE, ANXA11, NDUFAF2, RNFT1, PCDH9, PSMB6, KDELR1, GLS2, IL6ST, NKX3-1, KHDC1L, SURF1, TMEM263,
BLOC1S5, CENPV, PSMB5, ABCD3, ARHGDIB, EML1, GLRX3, ZNF407, PRDX5, SDC2, KPNA5, FMN2, USP36, TNFRSF1A, GSTK1, GDA, GOLT1B, DDX55, OAZ1, CRYBG2, PRELID1, WASF1, DPYD, KIAA1586, RPS11,
SLC26A11, LRATD1, TDRD5, ELOVL2, PAPPA2, TTC13, ANXA2, PDE2A, PER1, MIA3, REEP1, UQCRB, PSMD13, MYO3A, RARS1, EEF1D, CDH22, L3MBTL1, FCER2, CFHR3, COMMD5, CASP7, PLPP6, CES1, TMEM214,
RGS10, SRSF3, RWDD1, PSMD14, OTX2, KCNQ3, DGKA, FAM180A, HEY1, MRPL13, PPIB, ETFA, HCN1, MFAP2, FBXO28, BRD2, MCM4, ARCN1, PGM1, ALDH5A1, COPG1, SMYD3, FMO4, YIPF5, NHP2,
CBLN1, WFIKKN2, B3GNT9, TUSC3, ZFP42, PARP4, ANXA6, SLC38A5, CEP170, SQLE, CHRDL1, GOLGA4, WDR26, ELP3, TCEA3, E2F5, ABRAXAS2, LGALS7B, SNRNP48, BMF, FXR1, ENY2, SYNM, PRDX1, DDOST,
CCDC3, NME2, LNPEP, PLEKHG4, CREG1, FLT4, RPS10, DPH3, CNOT8, FAM20B, PTDSS1, FBXO25, RAB18, RCC1, ACOT13, ANGEL2, SGK1, ALG8, ZNF706, S100A2, VCAN, LMAN1, CFLAR, SEC31A, MARVELD1,
PPOX, PPP1R15B, NME7, CSE1L, CD63, ADAM9, SMAP1, ICOSLG, EYA2, IPO7, GTF3C6, PLOD1, NFATC1, ABI1, ZBTB24, NOL11, GNG10, SNRPC, ARL10, PFDN6, FAM162A, CALR, PPP2CB, VPS37A, RHOQ,
PFN1, SMARCD3, TMED2, ZBTB7B, R3HCC1, MCM3, COPB2, HOXC10, CARNMT1, JADE2, INPP4A, KIF12, SEC61A1, CAPN2, B4GAT1, PNRC1, MCF2L2, EMX1, BBS5, SH3PXD2B, SQSTM1, MRPL24, MESP2, WBP4, PRUNE2,
FDPS, MBD3L2, AGPAT5, RPS17, RBIS, RXRB, MYO6, CNIH4, FAM135B, SLC34A2, CITED4, AGPAT2, CCT4, FOXD1, BGN, IMPA1, CPNE7, MXI1, RPL37, NDUFB5, RRAGD, KCNIP4, DAXX, PDLIM3, PRMT5,
GBA1, MFSD2A, CRIM1, TDRD6, ST13, SEMA6D, BZW1, UBXN8, PRDX4, ERN1, SLX9, SDF2L1, RABAC1, UST, TSR1, SLC25A37, PCYOX1, TRIM37, ACAA2, SH3RF3, ATP2B3, SEC11A, CHSY3, TRAPPC4, PDSS2,
MRTO4, SMYD2, IGSF9, EEF1A1, STOM, TRMT112, GAD2, MOCS2, SETD7, CTNNBL1, CDH24, DBT, ARPP21, PTGR3, PUM3, MBD3L3, UNC93B1, DNAH14, GNL1, ADGRB2, MDFI, MPC2, KIRREL2, KIFC2, LSM2,
EDN3, B4GALT3, TYMS, SEC11C, RARS2, RRS1, TTC4, HMGA1, TMEM65, PRELID3B, IGF2R, AGO2, PNO1, LRRC1, UBR5, FGGY, PANX1, PDCD1LG2, FAM81A, RPL13A, ECH1, DERA, GAMT, LAPTM4A, TAF11,
EMC2, XBP1, CCNC, XCL1, UBE2V2, ANKRD46, LOXL4, ASAH1, UFC1, CHD3, EIF4A3, GGCX, TMEM231, PLXNA4, RPL9, EMB, GABRB3, CDHR1, CCDC90B, SLITRK3, BLZF1, MRPS10, HOXC6, PLIN3, RNF139,
TP53BP2, CYB561, CD99, ANKH, RPS15A, MTFR1, PALMD, BOP1, CSNK2B, PCYT2, P3H2, TGFB3, KCNMA1, LAPTM4B, FNTA, RPS16, PPP2R5A, QKI, ATP2C1, COL4A2, MCRIP1, MAB21L1, KLHDC3, DSG2, RPS20,
CD55, RALGPS2, MRPL15, ANXA7, SDCBP, SEC14L2, CDCA7L, EIF2A, MEN1, UBB, MBNL1, FAU, C1QTNF1, FHIP2B, LHX2, ARFIP2, PMAIP1, PAPOLA, ART3, UCP1, COPA, SUSD4, SYNCRIP, SERPINF1, LMAN2L,
USP14, ODR4, PI15, RPL23, SARAF, LIMA1, VARS1, MRPL18, KIF26A, RRBP1, SPX, GPR176, IPO9, CDC40, SLIT2, AUTS2, SAMD11, FOXO6, DDX56, NOMO2, DPP10, MRPL37, TNNC1, CLDND1, MIMS1,
BACC1, EXOC2, MKRN2, RACK1, YIF1A, PLSCR1, RPL26, CHRM3, LYRM2, SSTR2, AMZ2, CRIP3, YWHAE, EMC6, HDGF, SKIC3, PTPMT1, MAFA, DNAJC3, SORBS2, B4GALT6, RAB2A, UCK2, TMCO1, PHLDA3,
REEP6, ATL3, TMCC2, PDZD2, TMEM54, GPR108, COPB1, COX20, OSTC, SYT13, TAB2, PTPRF, GID4, TCTN3, HBP1, C6orf52, FAM114A1, CIB1, RPL11, TBC1D8, APRT, RUSC1, C1QBP, PBX1, ACAA1,
SNX9, ZNF622, MTREX, VMP1, RPS13, TRIM27, ELOVL5, PSMB3, VPS13B, PLPPR5, PLP2, CPSF1, TMEM223, ITPA, COL4A5, OPTN, MPC1, TMEM14A, RPS23, RPS5, HDAC2, H3-3B, INTS10, POFUT2, DCAF6,
ADSS2, SDK2, YIPF3, MAGEA12, RPN2, NELFCD, MAGEA3, CDCA7, SUCLG2, SREBF1, LTBP4, HEY2, GPAA1, MGP, SDHD, TPM3, EMP2, NAP1L1, ATP5MG, TNPO1, CANT1, LMO2, GSR, SCAND3, IARS1,
TDRD9, ABHD16A, GPSM3, ADORA1, TLN1, CPT1A, HRNR, STEAP3, MRS2, HACD1, ARV1, ARTN, YES1, LTAP1, RPS27A, TXNL1, PMEPA1, ERAP1, E2F3, ZC3H11A, HR, VDAC2, CRK, HSD17B8, TMEM50A,
STAT3, TMEM59, NEFH, TOMM6, ECI2, POLR3D, SRPK1, CDKN1C, CHST1, VCF1, ATP10A, PSMD11, THSD1, CHMP7, PUF60, SCD, CDC73, NPEPPS, BTG2, PSMD12, RPS25, B2M, EIF5AL1, NENF, TTC17,
ITPRIP, RTN3, EIF2S2, NARS2, NANOS1, CCND3, MYL12A, PSMD3, CACNA1G, MRPL45, BNIP3L, SUFU, WDR75, RIOK1, BCAP31, DARS2, S100A6, ILF2, TNKS, FBXO32, TRIM16, HSF1, SHARPIN, ESX1, ARHGAP32,
HSPD1, LMOD3, IL18R1, ASPH, HNRNPU, TMEM170B, USP25, SNX3, PRR5L, RPL23A, UBXN4, DDX39B, ABHD14B, PTER, LAMC1, HIBCH, TSPYL1, MRPL14, ARFGEF1, GCLC, GRN, UBE2B, C6orf62, METTL24, COX7A2,
GLMP, CRELD2, RAP1GAP, DRAM2, PPA2, NEMP2, LRATD2, TXNDC5, CHGA, PSMA4, DNMT3B, ERGIC3, NSD3, ERC2, TAGLN2, HOOK3, RAD23B, PTGS2, CDKAL1, PMEL, LTA4H, SF3B5, PPRC1, FZD6, CLN8,
C9orf72, HSPA4, GFUS, COMMD10, ARHGEF10, FRRS1, SLC1A7, IER5, PHPT1, PDCD2, OPLAH, NEURL1, PABPC4, PSMA7, NAXE, SHOC2, GOLPH3L, HLX, HEATR5A, MTX1, SLC25A32, MMAB, VPS28, CCT2, CMTR1,
SLC38A10, AIDA, DDX41, C11orf98, POLD3, LEPROTL1, TRIM21, MSI2, ZNF672, RPL7L1, RABGGTB, PASD1, CA4, GK5, BOD1, POLR1D, CA3, NPR2, ENDOV, DDX46, UBE2W, PEX5L, FABP5, CDC5L, TRPT1,
GRINA, RPUSD3, DUSP10, IMPDH2, OSBP, SSB, RASGRF2, PLSCR5, TMEM108, HSPA5, MT2A, GLO1, PSMA5, SIX1, TKT, PJA2, EVC, STX16, PARP1, ZNF32, DPAGT1, UNC5D, LOXL1, TRAM2, SLC35F3,
TCAIM, DCAF13, NDUFA2, POLR1H, UGT3A2, RPL34, CPNE3, TNFRSF10B, BPNT2, MEF2D, SPON2, AP5M1, KLHL5, FLNA, POGK, HMGN4, ANAPC11, PSMA6, NEFM, MGST3, RNF213, ZCCHC24, PTPRD, RPL41, DGAT1,
NDUFB9, PHKA1, UBE2QL1, RPL30, TMEM183A, FST, HSP90B1, LDHB, ATAD2, CLTC, PHYHD1, ARF1, ATOH7, GRAMD1B, XRCC4, ISLR2, LYPLA1, H2AC25, SIPA1L2, NARS1, RPL12, RANBP2, PRCP, ACTG1, TRIM51G,
CD24, PAIP2, NSMAF, PPY, CACUL1, CACNA1S, CDH2, MPP7, MRPL12, CCDC60, TAF11L13, NELFE, DIAPH2, HDAC3, BBX, DENND1A, MYO10, LIN9, FNDC10, RPL5, SERP1, TADA1, DVL2, NSMCE2, TMEM38B,
MRM1, TAF9, TMEM70, CGREF1, RPL14, KCTD20, RPS9, BRF2, EPAS1, CCAR2, ABCE1, CD109, STT3A, PSMC3, PSMG2, RARRES2, AP3B1, DEK, CHODL, SEMA6B, QSER1, GLIPR2, MRPS27, TSNAX, QPCT,
IQGAP1, C6orf118, G3BP1, DEFB1, MPZL1, STAT5A, PDCD4, MFAP4, PLPP5, ELK4, NPC1, PLPPR1, PREX1, DNAAF11, SRP9, FZD9, SCCPDH, HAX1, VIRMA, CALB1, NUP153, LUM, MSTO1, IRAK1BP1, POLR2K,
TMX2, TMEM62, GABARAP, CHRNA4, PPIL1, CD274, RD3, TXNL4A, SGCD, GPX1, NSUN2, DESI2, NAP1L2, DCBLD2, FBXL4, BAG3, TULP1, ASAP1, RPL7, GATA6, COMMD6, EDNRA, SAR1A, PTPN13, DACH1,
RPL6, CYRIB, TFB2M, OTX1, SNUPN, KCNH1, PLOD2, ENPP5, MTDH, HOXC8, DSTN, RPL15, GDE1, HSDL2, F8A3, SLC19A1, COX7C, GSTM3, GALNT10, PRKCSH, GALNT2, SPARCL1, LONRF1, KBTBD12, UFM1,
ACTL6A, HADHB, COX11, C12orf57, RPL10A, NLN, TARS1, GDI2, RUFY1, MMS22L, KIFAP3, F8A2, ADAR, PSMC5, EIF4EBP3, TUBB4A, RBP3, SLC25A5, RPL29, CASZ1, PPP2R2A, CNOT7, ACOT11, EIF4B, TAF1A,
SIRT5, TMEM67, NGEF, HSPE1, RBM22, MAB21L2, SLC13A4, GAS7, WHRN, CENPS-CORT, SDHC, RPL27, ACCS, NOTCH2, IFT122, RPL18, NCOA7, PLCL2, PSMG1, HSD17B4, TECR, PPM1K, NEIL2, TMEM64, SERBP1,
SSBP3, DHFR, RPL38, CLDN3, UBAC2, EIF3I, SLC39A14, SSR1, ATP1B3, CABP7, TBCA, CCDC181, ARHGAP28, EIF4A2, CACYBP, POLR2A, AK2, SOD1, RRM2B, SCAMP1, IQSEC1, RMDN1, ADCK5, CALM2, ARSH,
PRICKLE2, PNKD, TBC1D31, TATDN1, RCOR2, CLTA, HSPH1, ITPR3, PDIA5, YWHAZ, RAP1GDS1, HSPA1B, ATP1B2, XPO5, OTUD6B, PTRH2, NAA30, TIMP2, IER3IP1, KDM1B, IQCB1, SH3PXD2A, FILIP1L, JPH1, CLIC1,
CAMLG, NUP43, NAT10, PACRGL, PDIA6, CRYAB, CLNS1A, SPART, ABRAXAS1, PRKCQ, DYRK3, XPO1, POLR1A, EGLN1, CCPG1, PYCR2, LARS1, GPR142, PIPOX, ATP5F1C, UGP2, RPLP2, COBL, FTL, DRAXIN,
TSPYL5, HOXC11, AOX1, OXR1, MAP3K4, MCCC2, SPSB1, YTHDF3, RPL35A, INTS7, FER1L6, KRTCAP2, RPS28, PSMD6, ABCD1, CNPY3, NFKB2, LIMD2, TMEM14C, STIP1, PITPNC1, EPHX1, COPS5, GABRA3, RIPPLY1,
RGS6, OLA1, EIF3M, SRPRA, RBM11, PKP4, BCL11B, CMSS1, FHIP1B, TDP2, HMGN3, UCHL1, IKBKB, NECAB2, SSR3, DMD, NUP133, NOMO1, UAP1, RSAD1, SWT1, FOSB, RIMS2, PRRC2C, RPS12,
TRIM58, RPL32, MPDU1, PCM1, LRRC24, HSPA9, WDR74, P4HB, GALNTL6, DHX9, GABARAPL1, ATP5F1A, PLEC, KTN1, SLC30A1, ERLIN2, PRG2, DSTYK, DAD1, GOLIM4, PCK2, SNX17, RPP21, TMED9, KCTD12,
RPS8, PRCC, RPLP1, FANCE, GLOD4, TMEM123, KITLG, PPT1, SLC35B1, HS3ST1, APCDD1L, OLFM2, AKT3, RPS19, GADD45A, CLUH, CBR1, MYC, CNGA2, COG1, PCSK2, SLC33A2, MMADHC, TIPRL, GNPAT,
ELOC, RAB6A, SSX1, CADM1, THBS1, SEC13, PTK2, SEH1L, UBE2D2, MEOX2, ATP6V0B, OSGIN2, TMEM102, USP28, NUDT16, PSMC4, IFT38, RNF5, ZFP36L2, RPN1, DOCK9, LMAN2, CCDC6, DOCK11, DDX50,
NUCB2, APOL2, FGF11, GNS, SNX2, CREBL2, SENP6, PLK2, APLP2, FAM13B, POPDC1, EIF3A, SRPRB, VPS26A, SPATS2L, ARHGEF2, DDX42, FKBP1A, LSM1, UTP25, SMIM19, MID1IP1, RNPEP, FTSJ3, RPL19,
ZPR1, BAG2, TDRD15, C12orf75, UBA52, AP1S2, SLC39A11, TPD52, GPAT4, ENPP4, DIAPH1, NCOA3, LONP1, C8orf76, DSCC1, ATP5MC1, RPS7, ABCF1, FBL, DCTN4, RPRML, SLC30A5, ALPG, NTAQ1, CCDC144A,
CCT5, PARK7, EIF4EBP1, PEX2, C1orf198, RPS3, NBEA, SEC14L3, RPL21, RNF182, PSME1, TRPV6, NCSTN, MAGEA6, USP32, BTN2A2, ZNF696, TDRD7, RNF170, MTARC1, NAA20, ASCC3, RPS6KC1, GANAB, SAMD9,
GSTP1

Decreased expression (1650):
TSTD2, ZBTB38, FGD4, LINC02798, FSD1, GTF2I, DCC, ZNF512, AK4, GJD2, ANK3, IDH2, TTC3, FNIP2, ARHGAP35, ADGRB3, VEZT, MPP3, PLEKHM3, HMGB3, RIOX1, ADGRA3, ZNF33A, ZNF764, INTS1
